ZNF217 OE human GSE35511 sample 1079
Homo sapiens, Enrichr library Gene Perturbations from GEO

Study: GSE35511
Set type: genes differentially expressed after knockdown, knockout, mutation or overexpression of the named gene
Resource: http://www.ncbi.nlm.nih.gov/geo/

Up-regulated or higher (349):
YTHDF2, GSTP1, C12orf57, IGFBP1, HMGN3, DUSP4, SERTAD2, CCL2, TMEM171, ITGA6, BTN3A2, TCEAL8, LAPTM4A, CST3, BZW2, PTDSS1, CYC1, GADD45A, PRDX1, KHDRBS3, PDCL3P4, MAFF, LAMB3, SRPX, SEC13,
CMC2, AKR1B1, PARK7, BST2, ATOX1, VAMP3, ENY2, SNAI2, MITD1, TGFBR2, C19orf53, TMEM14C, AATF, TRIM27, DUSP6, TMEM263, CXCL8, LOC100288985, GLRX, GNG11, RRAGC, COTL1, ABT1, CST2, CLIC2,
NUDC, CHCHD2, MT1X, TMEM50A, COX7A2L, MAGED1, PPT1, GMNN, SPANXB1, PTRHD1, SLC25A32, GFUS, TRIAP1, UQCRH, INHBA, DDX10, NOL7, PTP4A2, SHISA2, PXDN, PSMC5, MRPL34, SMIM13, SLC1A5, GET3,
COMMD3, EIF3G, RPA2, TAF1D, FIBP, GPN3, ADGRF5, PSMB5, PSMD2, RAB10, EBNA1BP2, HLA-DRB5, CSNK2B, ARMCX6, PDIA6, USP14, LOC100506761, PBDC1, SLCO4A1-AS1, TSLIG1, PTS, NAA50, EDN1, BEX5, CHMP2A,
SERPINB2, GLRX2, FEZ2, PINK1, PSME2, AP2S1, KRTAP2-3, COXFA4L3, TNFSF15, H2AC19, STARD7, CDA, MICB, CCN2, NME7, ARL1, PFN2, ISCU, COX5B, ARMCX1, PEBP1, PNP, SNRPF, TSEN34, RLIG1,
BIRC2, TDP2, BIRC3, IL13RA2, COX7B2, UBL5, EIF3H, NHP2, TXNDC9, PSMD8, EBPL, SNRPC, MACIR, H1-2, UROD, VAMP8, PSMC4, MRPL14, SEH1L, TIMP3, APRT, IER2, PRSS3, MRPS24, MRPL13,
YRDC, YPEL5, EPDR1, NEU1, CD59, HADHB, PPP1R15A, CDC37, RAD23A, SMIM26, PCBP1, RPP21, H2AC6, ELK3, FARSA, CAP1, OSTC, VPS29, SGK1, PLAT, CXCR4, NUAK1, HLA-C, H2BC12, BYSL,
ALDH2, MT2A, PSMD14, BAG6, ERP29, TFPI2, CDK2AP1, FAM32A, HMGN4, MLLT11, HLA-DRB1, MRPS30, MRPS17, MT1H, TUBB6, PWP1, SH3BGRL3, NDUFA13, NDUFS5, SRP19, RAB1A, ATP6V0B, ACOT7, ADI1, BCAR3,
SRGN, STEAP1, CST4, POP5, RRM2, LAMC2, DCAF13, PABPC3, PSMG2, EIF3I, ERRFI1, CHRDL1, EIF3E, ADAMTS1, DDX1, DDX39A, GCSHP5, ATP5ME, ITGA2, PPIF, RPL22, NDRG1, IER3, AFG3L2, LGALS3BP,
CST1, NEDD4, RNASEH2A, PRDX2, UBE2M, TXNDC5, SEC61G, MYL12B, ARF4, HSBP1, SAA2, SPR, NFKBIA, COXFA4, SH3BGRL, ABCF1, PLOD2, JAG1, PSMA1, UBA52, NCF2, NDUFV2, FKBP1A, MAP1LC3B, BABAM1,
PSMA6, CXCL1, AUP1, EEF1E1, SSR1, CXCL3, MT-ND2, ECI2, BOLA3, HSP90B1, ATP1A1, GGCT, MIR4435-2HG, BRK1, LINC01116, PEF1, NOSIP, HPCAL1, PPP1R18, MAT2A, CHAC2, IL1B, GSTO1, H2BC5, LPXN,
BTG1, NAP1L1, TPRKB, CMPK1, MICOS10, PDCD10, ICAM1, NDUFA1, ACOT13, MDH1, OST4, BTBD1, ENOPH1, POLR2K, PSMB2, PGRMC1, H2BC12L, ARMCX2, PLAUR, SEC31A, SPANXC, G0S2, CUTA, HMGA1, CCT6A,
HSD11B1, LINC00973, PTMA, TMX2, SCG5, WDR83OS, CAPG, CTPS1, MICA, MRPS18B, PDZK1IP1, LINC01088, DAP3, NOG, SRSF9, PSMB8, CCT7, PIGY, UBE2N, RPP40, SQOR, PTX3, PRMT1, AOX1, CXCL2,
YBX1, FOXQ1, ODC1, BNIP3L, MEA1, TALDO1, SNHG1, MCUR1, MTPN, STC1, MT1HL1, MMP1, VNN1, MRPL42, DDOST, NAMPT, TCEAL1, EIF3CL, ARHGEF18, KRT10, ATP1B1, SAT1, MIR1244-3, LOC100505584

Down-regulated or lower (251):
ACAT2, ACTB, ACTG1, ACTN1, ACTR10, AJUBA, AMIGO2, ANLN, ANP32B, ANXA1, AOPEP, AP1M2, ARF6, ARL6IP1, ATP5F1B, ATP5MJ, ATP6V1G1, AURKA, B2M, BASP1, BRI3BP, C19orf33, CALM1, CAPN2, CAV1,
CAV2, CCNB1, CCNG1, CCT2, CD55, CD63, CDCA3, CDCA4, CDK4, CDKN1B, CDKN3, CENPK, CEP55, CHST15, CKS1B, CKS2, CNIH1, CNIH4, COPZ1, COX8A, CPOX, CRNDE, CSE1L, CTNNAL1, DDIT4,
DDX47, DLGAP5, DPM1, DYNLL1, DYNLT1, EDF1, EEF1A1P9, EEF1B2, EEF1G, EEF2, EMG1, EPS8, ERH, EVI2A, EZR, F2RL1, F3, FABP5, FAM133A, FDFT1, FLNB, FOXM1, FRMD6, FSTL1, FTH1P5,
FTL, FUCA2, GAPDH, GEM, GLO1, GNG10, GNPAT, GPRC5A, GSKIP, H1-0, H3P6, HEBP2, HEXB, HIF1A, HMGB2, HMGB3, HMGN1, HMGN2, HNRNPA1P10, HNRNPK, HSP90AA1, HSPB1, IARS1, ID1, IGFBP4,
IGFBP7, IRF2BPL, IRS1, ISCA2, KIF20A, KPNA2, KRT18, KRT7, KRT80, KRT81, KTN1, LASP1, LBR, LDHA, LDHB, LGALS1, LGALS3, LIMA1, LRP11, LRR1, MAP1B, MAPRE1, MRPL18, MRPL51, MSMO1,
MT-CO1, MT-ND4, MYL6, NACA, NACA4P, NDUFB1, NDUFC2, NEK2, NMU, NPC2, NPTN, NQO1, NSA2, NUCKS1, NXN, OGFRL1, ORMDL2, PALM2AKAP2, PCMT1, PCNA, PEA15, PFDN5, PFN1, PHB2, PHF19,
PLAC8, PLP2, PLPP4, PNMA1, PNMA8A, PRAG1, PRC1, PRNP, PRR13, PRSS23, PRXL2C, PSAT1, PSMB1, PSMC1, PTGES3, PTGR1, PTMAP5, PTTG1IP, PYGL, RACGAP1, RAD23B, RAD51AP1, RAP1B, RBM3, RPL11,
RPL12, RPL15, RPL17, RPL22L1, RPL24, RPL26, RPL27, RPL29, RPL35, RPL36, RPL36A, RPL36AL, RPL39, RPL5, RPL6, RPL7, RPL7A, RPL9, RPS13, RPS14P3, RPS16, RPS17, RPS19, RPS2, RPS20,
RPS21, RPS25, RPS26, RPS29, RPS3, RPS3A, RPS4X, RPS5, RPS6, RPSA, RTRAF, S100A10, S100A2, SACK1D, SET, SF3B5, SKA2, SLBP, SLC25A6, SMS, SNRPB, SPCS2P4, SRP9, STAU1, SUMO2,
SUMO3, SURF4, TMA7, TMBIM6, TMSB4X, TOMM7, TPT1, TPX2, TUBA1A, TUBA1B, TUBA1C, TUBB3, TUBB4B, TUFT1, UBE2C, UBE2E3, UBR7, UCA1, UCP2, UGCG, UHRF1, XAGE1B, XPOT, YWHAB, ZCRB1,
ZFAS1
